# CRCGN015_MCF10A.TP53.M_24H:L10

Organism: Homo sapiens
Source: Harmonizome dataset Carcinogenome Chemical Perturbation Carcinogenicity Signatures
Set type: small molecule perturbation
Association: gene-small molecule perturbation associations by differential expression of gene following small molecule perturbation
Measurement: gene expression by L1000 assay

resorcinol 97.3 um perturbation at 24 h in MCF10A.TP53.M (Carcinogenome)

Increased expression (420):
SSBP2, STAP2, PRKCH, PACSIN3, IGHMBP2, MMP1, LGMN, PHKA1, TBC1D31, ISOC1, MLLT11, SLCO5A1, PAX9, KCNE1, LINS1, RERGL, IKZF2, CYP24A1, IL12A, ITM2A, CNTN6, ADGB, ZBBX, CHI3L2, PCSK2,
RBPMS, DGKE, H2BC6, ITGB6, LPAR4, PPEF2, SNX16, AIG1, TLL2, MCF2L2, PRDM13, CHRNA6, KCNV2, PPP1R3A, KCNS3, DUSP9, PTK7, SPEF1, NRTN, OLAH, CCDC70, UTS2, DPPA4, SATB1, DNMT3L,
DAPK1, SCN7A, YTHDF1, HOXD10, ZNF37A, PPP4R4, GSTT4, KLRC4, RSU1, LIM2, TESPA1, TUBA4B, GRIK3, VHL, GPR39, PADI3, TTC9, PPIAL4H, GNAT3, HOXA2, CLXN, ZNF460, SMYD3, CCDC33, GAN,
ZNF214, PHF10, GALP, MROH9, CA3, SOX30, SCTR, CFAP68, ELOA2, NYX, ADRB1, KISS1, MINAR1, CHRNA5, ZBTB33, AGBL3, FAM117A, LOC128966570, CFAP43, TSGA10, ADRB3, KNL1, POU1F1, TNFAIP2, FCF1,
MFSD6, ACSM1, OR51E2, TSPAN2, MLNR, POLR1D, POLR2E, PBOV1, TRIM49B, DRC11, SOX18, ZNF132, FAAP20, WNT3, NKX2-8, GALR2, CAMK4, ANAPC1, MTMR7, IRGC, RXFP3, TNIP3, CRYBA1, PSG6, AP4E1,
FOCAD, PIERCE1, DNAH6, TRPC3, RAG2, MORC1, TOX, SPO11, HCRTR1, GP6, ADARB2, GTPBP10, NDST3, CFAP46, GCM1, DDX51, NKX3-2, RAD21L1, PTTG2, DNAI4, DRC3, NTN1, GLRA3, UCHL1, DLEC1,
PARD6B, MATCAP2, CCDC82, CDH20, KIR3DL2, KCNC1, CLEC7A, ADAMTS20, ANP32D, FGG, EFHC2, S1PR5, VPS50, SPACA1, GRIN2D, MAGEB3, LGALS13, ALLC, TMOD2, PHLDA3, THOC5, PPARGC1B, PACRG, ZNF442, ERO1B,
CD160, VWA1, KRT37, THEM6, DNASE2B, SIX6, SPATA17, OR10C1, CBL, PRSS12, TXK, STIM1, GCM2, BTC, MTRF1L, GPR20, IL4, CASP7, USH2A, MSTN, ZNF480, METTL16, FLT4, UPK2, ZNF157,
KHDC1L, FOXE1, SPATA6L, CRLF1, GCGR, P4HTM, SHH, TMEM231, NKX2-1, OVOL1, BEAN1, XPO4, NAA16, DNAH7, OR7E24, DNAI2, GPR25, PTPN13, DND1, OR2B6, NRG2, LY6G5C, EPHA5, LHCGR, SPICE1,
GJA5, GABRR2, ZNF674, FAM193B, GPR85, MTERF4, CALCB, KCND2, UTF1, HOXB8, MNX1, RFPL1, IMPG1, TRPC5, GABRB1, ACOXL, KIT, PF4V1, DDX19A, TIRAP, OR10H2, AGTR2, TP53AIP1, KLRC4-KLRK1, BICDL1,
ZNF234, NACA2, OR2F2, TFAP2B, KLK15, TSSK1B, CCDC144A, DNAJC5, IFNA8, LRIT1, TNFRSF8, INCENP, KL, RAP1A, RINT1, RPE65, SCHIP1, TCHH, KRT35, LAMB4, CLEC4E, TNFRSF9, BFSP2, CYP7B1, CALCA,
SLC22A8, SPATA1, TAS2R8, HOXD13, FAM120C, RPL3L, CNTN5, JHY, CENPQ, BRDT, PLOD1, NF2, EPB41, FCMR, TMA16, TIGD6, TEX12, MAGEC3, CD247, STRA6, PRKCQ, MAGEB4, COX6A2, LAIR2, BMPR1B,
NPY2R, SPANXA1, GATC, IL17F, THAP9, CCNO, OR3A2, OBSCN, ARHGDIB, LRRC3, ZNF749, ANKRD34C, TUBG2, SCRT1, TCIM, NOL6, ZMYND10, ZDHHC6, TLR5, ASCL2, TRDN, SLC25A31, KRTAP2-3, MLLT1, PGR,
RPAP3, S100A7, BARX2, KIF25, CLDN1, GABRP, ZBTB7C, P2RX6, HSD3B1, CHRNB4, CDC50B, SPANXB1, COL19A1, ARHGEF10L, DAZL, PDE6C, PAPOLB, ZNF81, EZH1, ANO3, ZBTB25, NMBR, FOXD3, PTGDR, CCNB1IP1,
TNN, CCT6A, EFNA2, IL32, PURG, BNC2, SPTA1, SLC17A6, TTLL4, TFDP3, SMR3A, FAM135A, PRKN, OPRM1, POU4F2, PSG3, PHF14, RNF6, PTBP1, SLC14A2, CBX2, CABP5, FAM204A, CEBPZ, CATSPERG,
SUV39H2, UNC5C, RBMXL2, ZNF80, SRD5A3, EPHX3, CCDC121, LY6D, FAM13C, C5, NOX3, SIRT4, PLEKHH3, PSMC6, TLL1, GLRA1, OR2J3, FOXJ1, PCDHB8, SH3PXD2A, SYNPO2L, FUT9, CACTIN, MMP10, PCDHB1,
PPP1R2C, CNGB3, EMSY, MB, EDDM3B, IFNA5, OMP, ADRA1D, SEMA3A, TLX3, IKZF3, GABRA6, PRKCE, HOXC13, TRPC6, SOX1, ZNF492, RAB25, ZNF780B, HOXD11

Decreased expression (96):
CANT1 VDAC1 XPNPEP1 TOR1A CRTAP MT1X PGLS TLK2 KLF11 GPA33 DDA1 PIGP SMG8 SLC20A1 GTF2E1 MUC13 AMZ2 WASHC3 GSDMD TMEM39A GSTK1 POMGNT1 ARL4A PNMA8A MNT
MUC2 ABCB6 CCDC90B PJA2 GMIP SPARCL1 FBXO7 FOSL1 TOMM70 IGF1 SPATA20 NPTX1 PLEKHF2 TFG MT2A FEM1C INPP1 UGT2B15 VPS8 THAP7 SLC61A1 BCL7C TRIM8 SLC50A1 CD81
ZC3H14 ZNF84 RIN1 PPP2CA CTSZ LGALS4 WDR37 CLIP2 CUEDC2 NDE1 TRH DECR2 USP20 E2F3 PRSS21 BBLN KIF5B TBC1D13 RTL8C SPINK4 SLC26A2 STT3A GPD1L DDB2 HGS
FBRS NAA60 PRSS3 FCER1G ACTN4 GNG5 DCUN1D1 GPR107 KLK1 SLC30A9 MT1H EXOSC4 DCTN4 ERCC1 SETX RRAGC TOR1B KEAP1 CES2 TFF3 TCN1
